EIF3D
Homo sapiens, CM4AI KOLF21J CRISPRi Gene Perturbation Atlas, Harmonizome

Up-regulated genes (409):
AARD, ABCA3, ABCC2, ABCG2, ABHD15, ABI3, ABL2, ACADS, ACSL4, ACSL6, ADAMTS9, ADGRB2, ADGRL4, ADH4, ADRA2B, ADRB2, AGAP3, AGTR1, AKR7L, ALOX12, ALOX15, ALX1, ALX4, ANGPT4, ANKRD42,
AOC2, APBB1, APCDD1, APLN, AQP11, ARHGAP40, ARHGAP45, ARIH1, ARSA, ART3, ASB14, ASIP, ATAD3C, ATXN7L2, AVPI1, BAALC, BCL6, BLOC1S3, BTBD18, C11orf42, C13orf46, C16orf54, C17orf107, C19orf84, C1orf167,
C22orf23, C3orf18, C5orf34, C9orf153, CALCOCO1, CALHM6, CAPN13, CASP10, CASS4, CBARP, CBY3, CCDC74A, CCKBR, CCR10, CD160, CD72, CD8A, CDK5R1, CELF1, CEP19, CFAP52, CFAP54, CFAP77, CHRM1, CIC,
CKM, CLCN7, CLEC4A, CLEC4G, COL13A1, COL17A1, COL4A5, COL7A1, COL8A2, COLEC11, COQ8A, COX8C, CPED1, CPXM2, CRACR2A, CUTA, CWC22, CWF19L2, CXCL3, CYB5R1, CYP3A5, DAGLA, DAPK3, DDX47, DMRT2,
DNAAF19, DNAH5, DOK3, DOK5, DPPA2, DRD2, DRICH1, DUSP10, DYNLT5, ECD, EDNRB, EFHC2, EGFLAM, EMC1, ENPP2, EP300, EPN3, EQTN, ERN2, ESS2, EVPL, FAM163A, FAM78A, FBP1, FCSK,
FES, FEZF1, FGD3, FGF20, FGFR3, FITM1, FKBP6, FRAT1, FRMPD2, FSIP1, FYB2, GABRB2, GABRG2, GABRR2, GAL3ST4, GALNT5, GAS6, GCNT4, GP1BA, GPA33, GPR146, GPRC5A, GRAMD1C, GRK7, H3C11,
HAVCR2, HBA1, HCN2, HERC2, HEYL, HIGD1C, HIVEP3, HLA-DRB1, HNRNPA1L2, HPGD, HRH3, HSD17B2, IFT54, IGF1, IGFBP5, IGSF11, IGSF6, IL15, IL21R, ILDR1, INSL3, IRF2BP1, ISM1, IZUMO1, KCNJ2,
KCNS1, KCTD20, KCTD21, KISS1R, KLRF1, KNDC1, LAPTM5, LCA5, LCAT, LCP1, LEF1, LEPROTL1, LHX6, LIN7B, LINC02798, LIPI, LMNA, LOC124902694, LRATD1, LRFN1, LRRC27, LYG2, LYNX1, LYPD1, LYPLA1,
MARCHF10, MARCHF5, MAS1, MED30, MFAP4, MGAM, MGAT4C, MINAR1, MLH1, MMP13, MMP19, MPZL2, MPZL3, MROH7, MRPL39, MS4A12, MSR1, MVK, MXD3, MYD88, MYH10, MYL3, MYO18B, MYO5C, MZF1,
NALCN, NARS1, NCOA5, NECAB3, NEXMIF, NFIX, NIPSNAP3B, NME9, NNMT, NOBOX, NOX3, NOX4, NPB, NPIPB11, NPIPB12, NPPA, NPR1, NRG3, NRL, NRP1, NTF3, NTNG1, NTRK1, NUP62, NYAP2,
OCA2, ODAD1, ODAD4, OIT3, OR56A1, OSBPL7, OSMR, OTUD1, OXTR, PADI2, PAMR1, PARP9, PCDHGA5, PCSK4, PDE1B, PDIK1L, PDK3, PGBD2, PITPNC1, PLEKHG1, PNLDC1, PNMA2, PODNL1, POLR2J2, PON3,
POPDC1, POPDC3, PPP1R13L, PROB1, PRR19, PRRT1, PRX, PTAR1, PTGES, PVALEF, RAB26, RAB31, RAB6A, RABGGTA, RAD17, RAI1, RASL11B, RBM34, RBP2, RDM1, REP15, REXO1, REXO5, RFC5, RHOF,
RIN2, RIPK4, RIPOR1, RIPOR3, RNF103, RNF38, RPEL1, RPH3AL, RRAGD, RTN1, S1PR1, SAMD10, SAP25, SAP30, SAXO4, SDR42E2, SFR1, SLC22A31, SLC28A1, SLC29A4, SLC34A2, SLC35C1, SLC46A2, SLC47A2, SLC4A3,
SLC6A11, SLCO4C1, SMKR1, SNX22, SP100, SP6, SP8, SPDYA, SPN, SPSB1, SPTLC3, SRL, ST3GAL1, ST8SIA2, STAT5A, STX19, SV2B, SWSAP1, SYNM, SYTL3, TAMALIN, TAS2R30, TAS2R4, TBL1XR1, TBX6,
TCEAL1, TCF24, TDRD1, TES, TFAP2C, TGFA, TICAM1, TIFA, TIPARP, TLDC2, TMED6, TMED8, TMEM131L, TMEM196, TMOD4, TMPRSS11D, TMPRSS7, TNFRSF10A, TNFRSF18, TNFSF13, TNMD, TOM1L2, TOR4A, TOX2, TRIM34,
TRPC7, TRPM2, TSHZ3, TSPEAR, TTC19, TTYH2, TUBA8, UBOX5, UHRF2, VWF, WDR24, WIF1, YBX1, YPEL4, YTHDF1, YTHDF2, ZBTB49, ZFHX4, ZFP2, ZFP36, ZNF10, ZNF343, ZNF432, ZNF527, ZNF555,
ZNF687, ZNF688, ZNF774, ZNF804B, ZNF846, ZNF878, ZRANB1, ZSCAN16, ZSWIM1
